Organism: Homo sapiens
Source: Enrichr library RummaGEO DrugPerturbations 2025
Set type: genes differentially expressed after treatment with a drug or compound
Resource: https://rummageo.com/

Up-regulated or higher (612):
AARS1, ABCC11, ABI3BP, ABTB1, ACAP1, ACCSL, ACRBP, ACSBG2, ACTL7A, ADAM32, ADGRF1, AGRP, AKR1A1, ALDH3A1, ALDH8A1, ALDOB, ALG3, ALOX12, ALOX5, ALPK3, ANGPTL8, ANKLE1, ANKRD11, AOC3, AOPEP,
APOBR, APOM, AQP2, AQP6, AQP8, ARGFX, ARHGAP11B, ARHGAP27, ARHGAP9, ARHGEF2, ARHGEF33, ARMH2, ARR3, ASB14, ASB16, ASCL5, ASPSCR1, ATF7IP, ATP2A1, ATP6V1G2, ATXN1L, AZIN2, B3GNT4, B3GNT6, BAAT,
BAG1, BCKDHA, BEST1, BEX2, BGLAP, BLVRB, BMF, BMP8A, BNIPL, BRD1, BRF2, BSDC1, BSN, BTBD18, BTN1A1, C17orf107, C19orf38, C1orf116, C1orf167, C20orf173, C20orf202, C20orf203, C20orf204, C21orf58, C2orf15,
C2orf68, C3orf22, C3orf85, CACNA2D2, CALCOCO1, CAMLG, CAMSAP3, CAPN7, CATSPERG, CATSPERH, CBFA2T2, CCBE1, CCDC116, CCDC120, CCDC174, CCDC200, CCDC30, CCDC62, CCDC81, CCL25, CD160, CD200R1, CD80, CDH17, CDHR5,
CEACAM1, CEL, CEP95, CFAP141, CFAP221, CFAP276, CFAP70, CFAP92, CFP, CHRNA4, CIMAP1A, CIMAP1B, CLCN6, CLCN7, CLDN19, CMYA5, COL11A2, COL7A1, COX7A1, CPEB3, CRBN, CREB3L4, CREBRF, CTNS, CTSW,
CXCL17, CXCR6, CYP2A6, CYP2B6, CYP2F1, CYP2W1, DBH, DCDC2B, DDIT3, DEFB109B, DEGS2, DIDO1, DMGDH, DNAAF8, DNAH1, DNAH17, DNAH2, DNAJA4, DNAJB13, DNASE1, DSCAM, DUOXA1, ECT2L, EDDM13, EIF4EBP3,
EIF5AL1, ELL, ENTPD3, ENTREP1, EPC2, EPS8L2, EPX, ERAS, ERFL, ERVH48-1, ERVW-1, ESRP2, ETV3, EZH1, FABP2, FAM114A1, FAM177B, FAM186B, FAM194C, FAM229A, FAM241A, FAM24A, FBXL18, FBXO15, FBXO31,
FBXO44, FBXW10, FBXW10B, FCER1G, FCRL1, FER1L5, FITM1, FLACC1, FMO3, FOXD3, FRK, FSCN2, FSCN3, FUT3, FUT5, GABARAP, GABRG2, GADD45G, GAL3ST1, GARIN1A, GBP6, GJA4, GMEB1, GNAT1, GNMT,
GOLGA3, GOLGA6A, GOLGA6B, GOLGA6C, GOLGA6L7, GOLGB1, GOSR2, GPAT2, GPATCH3, GPATCH8, GPN2, GPR173, GPR83, GRB7, GRID2IP, GRIN2C, GRK7, GUCA1B, GUCY2F, GZMM, H2BC26, H2BK1, HAL, HBP1, HDAC11,
HDAC5, HERPUD1, HES7, HIC2, HPSE2, HSD17B1, HSD17B2, HYAL3, IFITM10, IFT20, IL20RB, IL23A, IL27, ING4, INO80D, INSR, IP6K1, IQCN, IRF7, IRGC, ITGA2B, JMJD6, JRK, KANSL1, KBTBD13,
KBTBD7, KCND1, KCNJ13, KCNJ14, KCNS1, KCP, KCTD7, KDF1, KDM7A, KLF2, KLHL24, KMT2A, KMT2D, KMT2E, KRT20, KRTCAP3, L3MBTL1, LAMTOR3, LARP6, LBX2, LCT, LDAF1, LEFTY1, LENEP, LEP,
LMOD2, LONP1, LRRC24, LRRC37B, LRRC7, LRRC71, LRRN4, LRTM3, LRTOMT, LSMEM1, MAB21L3, MAFB, MAGEH1, MAP1LC3A, MAP3K3, MAPK13, MAPT, MAU2, MAVS, MBD6, MED28, MEF2D, METTL22, MIOX, MKNK2,
MOB2, MOGAT3, MOK, MOV10L1, MPL, MROH2A, MROH5, MRPL49, MS4A4A, MTNR1A, MTRFR, MTURN, MXD1, MXD4, MYH11, MYH3, MYH7B, MYLK2, MYO15A, MYO1F, MYT1, N4BP2L1, NAPB, NAT9, NBPF12,
NEB, NECTIN4, NGFR, NHERF4, NIPSNAP3B, NKPD1, NMUR1, NPC1L1, NPIPA8, NPIPB7, NPRL3, NT5DC4, NTN5, NUP210L, NUPR1, NXF1, OCM, OMG, OMP, ONECUT3, OR11A1, OR2M3, OR4D9, OR5AS1, OR7C1,
OR8A1, OTUD1, OTUD7A, OVOL1, P2RY10, PABPN1L, PAGE2, PAPOLB, PARP16, PCDHB14, PCDHB3, PCDHGA2, PCP2, PDGFRL, PDRG1, PDZK1, PEAR1, PEX39, PEX5L, PGBD4, PHYHD1, PIAS4, PIP5KL1, PIWIL2, PLA2G12B,
PLAC8L1, PLEKHG6, PLEKHM1, PLEKHM3, PLIN1, PLPPR3, PMP22, PNPLA7, PNRC1, PODNL1, POPDC2, POU2AF1, POU2F2, POU5F1B, POU5F2, PPP1R15A, PRAM1, PRG2, PRKAB1, PRKRIP1, PROZ, PRPF6, PRSS37, PRSS48, PSG8,
PSMG2, PTAFR, PTK6, QRICH2, RABGEF1, RAD9B, RASGRP4, RASL11A, RASSF1, RBAK-RBAKDN, RBM48, RENBP, RHD, RHEBL1, RNF187, RNF223, RNMT, RNPC3, RSPH10B, RUNDC3B, RXFP4, RXRB, RYR1, SAA2, SAXO5,
SBDS, SEBOX, SELENOM, SEPTIN1, SEPTIN14, SESN2, SFTPB, SH2D3A, SH3BP5L, SHFL, SIGLEC11, SIGLEC14, SIGLEC15, SIGLEC16, SLC10A1, SLC16A3, SLC17A7, SLC22A13, SLC23A3, SLC2A9, SLC35A2, SLC38A7, SLC3A1, SLC3A2, SLC4A9,
SLC5A2, SLC5A5, SLC6A13, SLC6A4, SLFNL1, SNAPC4, SOCS4, SPACA6, SPACA9, SPACDR, SPATA31E1, SPATA31G1, SPDYE3, SPINK4, SPMAP1, SPMIP1, SPNS1, SPRYD4, SPSB3, SPTB, SPTY2D1, SRMS, SRRM5, SSX5, SSX7,
STKLD1, STPG4, SYCE2, SYF2, SYNDIG1L, SYNE4, TAS1R3, TAS2R30, TAS2R31, TAS2R50, TBC1D3B, TBC1D3L, TBL2, TBX15, TBX19, TBX4, TCEANC, TCHH, TCP11L2, TECTA, TFAP4, THRSP, TIGD1, TJP3, TMC4,
TMEM150B, TMEM222, TMEM236, TMPRSS9, TOM1, TPD52L1, TPGS1, TRIB3, TRIM73, TRIM74, TRMT44, TRNAU1AP, TSR2, TSSK3, TTC23L, TTLL13, TTLL8, UAP1L1, UBAP1L, UBXN6, UCN, UNKL, UQCRHL, USP30, USP36,
USP49, USP6, VAT1, VHLL, VIL1, VPS11, VRK3, VSX2, VWA5B2, WDR45, WDR81, WDR97, WDSUB1, WHAMM, WHR1, WIPI2, WNT4, XRRA1, YIPF2, YJEFN3, YPEL1, YPEL2, ZAN, ZBED8, ZBTB20,
ZBTB44, ZBTB5, ZC3H10, ZC3H11D, ZC3H12A, ZC3H12D, ZFAT, ZFC3H1, ZFTRAF1, ZFYVE26, ZKSCAN1, ZKSCAN8, ZNF12, ZNF136, ZNF140, ZNF154, ZNF160, ZNF189, ZNF215, ZNF221, ZNF227, ZNF233, ZNF251, ZNF253, ZNF26,
ZNF283, ZNF292, ZNF384, ZNF394, ZNF426, ZNF432, ZNF44, ZNF441, ZNF442, ZNF454, ZNF490, ZNF491, ZNF501, ZNF528, ZNF555, ZNF557, ZNF559-ZNF177, ZNF563, ZNF577, ZNF616, ZNF622, ZNF627, ZNF707, ZNF726, ZNF766,
ZNF782, ZNF789, ZNF79, ZNF791, ZNF836, ZNF844, ZNF891, ZNF93, ZNHIT3, ZSCAN20, ZSCAN25, ZXDA

Down-regulated or lower (348):
AASS, ABCC4, ABHD6, ABI2, ACACA, ACADM, ACLY, ADCY8, ADGRB2, AGFG2, AHCY, AIF1L, ALDH1B1, ALG8, ANAPC1, ANAPC7, ANPEP, APBA2, APOO, ARC, ARHGAP18, ARHGAP25, ARK2C, ARL15, ARL4C,
ARMC6, ATIC, ATP11A, ATP13A3, ATP1B3, ATP5MC3, ATP6V0A2, ATP6V1E2, B4GALNT3, B4GALT5, B4GALT6, BAALC, BCKDHB, BLTP2, BOLA2-SMG1P6, BZW2, C1QTNF2, CALD1, CCT2, CCT4, CCT7, CDC42BPA, CDCA7, CHAF1B, CHRNA5,
CHSY1, CLN6, CLTC, CNIH2, CNKSR3, CNTLN, CNTNAP1, COL16A1, CORO2B, COTL1, COXFA4, CPOX, CREB5, CRISPLD1, CSTF2, CTPS1, CUEDC1, CX3CL1, CYP51A1, DBI, DCBLD1, DCLK2, DHCR7, DHX9, DIP2B,
DLGAP3, DNAJC5, DNM1L, DNMT1, DOK4, DPF3, DST, DTYMK, DUSP4, DYNLL1, E2F1, E2F3, EDEM1, EEF1E1, EEF2K, EFNA2, ELOVL6, EML4, EMP2, ENG, EPS8, ERGIC1, ERRFI1, ESYT1, ETV4,
ETV5, FAABTP, FAF1, FAM120A, FAM184A, FANCD2, FANCI, FARSB, FASN, FDFT1, FDPS, FLRT3, FMNL3, FOXM1, FXYD6-FXYD2, GART, GGH, GINS2, GLDC, GMNN, GMPS, GNPAT, GPD1L, GPD2, GSTA4,
HADHA, HAUS1, HEATR3, HELLS, HHIP, HMGCS1, HNRNPA1, HNRNPA3, HSPA5, IDH3A, IGFBPL1, IGSF3, ILDR2, IMMT, INSYN2A, IPO5, IPO7, IQSEC1, ITPR2, ITPRIPL1, JPH1, KCTD3, KIF1B, KLHDC8A, KLHL13,
KLHL23, KLHL25, KNOP1, LAMA1, LDHB, LIMS1, LNX1, LRP12, LRP8, MAGI2, MAOB, MAP2K1, MAP4K4, MAPKAP1, MCM3, MCM6, MED12, MED14, MEMO1, MFHAS1, MICOS10, MMAB, MPP4, MREG, MRPL12,
MRPL3, MRPS6, MRS2, MSH2, MSH6, MSMO1, MVK, NBAS, NCAM1, NCAPG2, NCOR2, NDC1, NDRG1, NDUFS1, NELFCD, NID1, NPTN, NRDC, NREP, NUDCD1, NUP107, NUP160, NUP205, NUP85, NUP98,
OLFML2B, ORC6, OSMR, PA2G4, PALS2, PARP1, PCCB, PCOLCE2, PCYT2, PDE3B, PDK3, PELI1, PGK1, PGM2, PHB1, PHLDB1, PIAS2, PIK3CB, PITPNC1, PLBD2, PLCB1, PM20D1, PNPT1, POGLUT3, POLA1,
POLD1, POLE, POLE4, PPP2R2A, PPY, PRDX4, PREX1, PRKCA, PRKDC, PRRC2A, PRTFDC1, PSME3, PSMG1, PTK2, PTK7, PTPRA, PXDN, QSOX2, R3HDM1, RAB34, RAI14, RAN, RARA, RBBP7, RBBP8,
RBM47, RBPMS, REPS1, RFC2, RFC5, RGS6, RNF157, ROBO1, RPH3A, RPL15, RPRD1A, RRM1, RRP1B, RUBCNL, RUNX1, RUVBL1, SCARA3, SCARB1, SDC1, SEC14L1, SELENON, SERPINE1, SF1, SH3KBP1, SHTN1,
SIK3, SLC19A1, SLC1A1, SLC25A12, SLC25A32, SNRPB, SNRPD2, SOAT2, SORL1, SPARCL1, SPECC1, SPIDR, SPRED2, SPRY1, SRBD1, SREBF1, SRPK1, SRSF2, SRSF7, STARD4, STRIP2, STT3B, SUCLG1, SYNJ2, TANGO6,
TBC1D1, TBC1D5, TBCD, TCF19, TEAD4, TIMELESS, TMEM131, TMEM177, TMEM181, TMEM237, TMEM97, TMPRSS4, TNFAIP6, TNFRSF12A, TNFRSF1B, TOPBP1, TOR3A, TPI1, TRAF4, TRAP1, TRIP13, TRPM3, TTC13, UBASH3B, UBE2N,
UGGT1, UNG, UQCC2, USP32, USP7, UTP18, UTP20, UXS1, UXT, VCP, VGLL4, VPS13A, VPS13B, VWA8, VXN, WDR77, XPO5, XPR1, XYLT1, YWHAE, ZCCHC24, ZNG1B, ZYX

Gene set: GSE153907,GSE153908 0 V 1 AZATHIOPRINE HUMAN
Study: GSE153907, GSE153908
